# Omental Adipose Tissues Obesity GSE55008 1

Organism: Homo sapiens
Source: Enrichr library RNAseq Automatic GEO Signatures Human
Set type: genes differentially expressed between conditions of a GEO RNA-seq study

Up-regulated or higher (250):
ABCA10 ABTB3 AC004985.12 AC009060.2 ACSBG2 ADAM33 ADAMTS13 ADAMTSL1 ADAMTSL5 ADAT2 ADH1A AGBL4 AMN ANKK1 AR ARHGEF25 ARMCX5 ARSL ASIC2 ASXL3 ATCAY B4GALNT1 B4GALNT4 BARX1 BMP1
BRME1 C12orf75 C1QTNF3 C4B_2 C6 C9orf72 CA3 CACNA1D CACNA1G CASP9 CBLN4 CCN1 CCN2 CCNB1IP1 CD69 CEP95 CHPF CIMIP2B CISD1 CMKLR2 CNTNAP3B COL27A1 COL4A3 COLGALT2 CSDC2
CSRP2 CST6 CTD-2105E13.6 CTD-2207O23.12 CTH CXCR6 CYB5R2 CYP21A2 CYP2T1P CYS1 D2HGDH DDAH1 DES DKK3 DNER DNHD1 DNM1P46 DPCD DUXAP8 DYNC2LI1 EEF1A1P13 EIF3CL EIF3FP3 ENO1P1 ENOX1
ERICH6B ESD ETV1 EXPH5 FADS1 FAM13C FAM3B FAM53A FAXC FBLN1 FBXL16 FBXO40 FBXW12 FIBIN FOXI2 GADD45B GALNT13 GBP1P1 GFI1 GJA1 GLB1L2 GOLGA6L5P GPRASP1 GPSM1 GUSBP2
HAND2 HAP1 HFM1 HLF HMGB2 HMSD HNRNPDL HOXB13 HOXB4 HPCAL4 IGDCC4 IGFBP6 IGHGP IGSF9B IL11 ISL1 IZUMO4 JAM3 JMJD7-PLA2G4B KIF5A KLHL23 KLK5 KLK6 KPNA5 KRT18
KRT8 L3MBTL4 LARGE1 LDLR LGALS17A LIN7A LOXHD1 LRFN5 LRRC49 LUM MATCAP1 MBIP MELTF MMP16 MMP23B MNS1 MSLNL MT1E MUC1 MUC20 MUC20P1 MUCL3 MYO15B NAALAD2 NBPF8
NCAM2 NGF NKX3-2 NLGN2 NME5 NPNT ODC1 OSR2 OTC PACRG PAIP2B PCDH20 PCDHA12 PCDHA5 PCDHB11 PKMP3 PLAG1 PLP2 PM20D2 POF1B POLR1E POM121L9P PPFIA2 PRKAA2 PRPS2
PRR19 PRRT2 PRUNE2 PSAPL1 PSMA2 PTGIS PTHLH PWP2 RAVER2 RBP1 RDH10 RGPD1 RGPD2 RIMS2 RIMS4 RIPOR3 RORB RP1-152L7.5 RP11-1280N14.3 RP11-219A15.1 RP11-313J2.1 RP11-392E22.9 RP11-989E6.13 RP3-423B22.5 RPL15P3
RPL36A RPL9 RTEL1-TNFRSF6B RYR2 SAMD5 SBSPON SCN5A SEC31B SH3GL3 SHROOM2 SLC16A8 SLC16A9 SLC27A2 SLC6A17 SLC6A4 SMN2 SNHG32 SNURF SPOCK2 SSPOP SULT1C4 SUPT3H SYT17 TAF9B TC2N
TCEAL1 TCEAL4 TENT5B TGM2 TMEM106C TMEM108 TMEM151A TMEM158 TMEM198 TMEM25 TNNT1 TRAT1 TRDC TRGC2 TRIM29 TRIM46 TRIM55 TRNP1 TSC22D3 TSPAN2 TSPYL2 WNK2 ZC2HC1A ZDHHC8BP ZNF595

Down-regulated or lower (250):
GNG2, NLRX1, SCPEP1, ETV6, MRC1, NRP2, TLCD4, FCGR2B, SLC38A12, ADRB2, WAS, ACSF2, CD163L1, C1orf198, HLA-DMB, EHHADH, PTPRC, CTSB, AGPAT3, CSF1R, RANBP3L, HLA-DPB1, GRHL1, FAM124B, DNAAF9,
TNMD, MVB12B, LAPTM5, CRYBB1, SERINC2, ZNF366, ANGPTL4, PLAU, CRYAB, DOK3, NCF2, TTYH3, NPLOC4, GRN, CTSS, TEX26, FAT2, PDE4A, KIF5B, KEAP1, RNASE1, TBXAS1, RP11-460N20.7, LEP, PIK3AP1,
ITGAM, HLA-DQB2, PIK3R5, DOCK2, PRRX1, MAFB, ZNF219, ERAP1, INPP5D, PLAC9, TNFRSF21, PRRG1, AP1B1, NANOS1, KCTD12, IGSF21, PLEK, LOXL2, UNC119, NCF4, PDE4DIP, HCK, TIGAR, NPR3, PREX1,
TSPAN33, CYP26B1, PDE11A, CHAF1A, GNRHR2P1, FREM1, ITIH5, IL10RA, FCGR2A, IRF8, TMEM54, HRH2, MGAT1, C1QC, CTSZ, CD4, IMPDH1, TLR8, SRPX2, MYO7A, AMPD3, LHFPL2, ABCG1, CCDC3, SLC43A2,
LILRB5, MSR1, MAP4K3, C1QA, CDKN2B, ZNF788P, CD33, KCNQ1, SPP1, CSF2RB, RASSF3, ZBED3, UBE2D4, NCKAP1L, CD300A, TBC1D9, F13A1, TBX18, KIF1C, CIITA, CCL18, CSMD1, MS4A7, HOXC5, SYK,
OSTM1, LILRB2, ARHGEF37, SCAMP2, MACIR, PLEKHG5, LGMN, ADAM12, TRPM2, PLA2G4A, ARHGAP31, DMTN, SCUBE2, NETO2, CMKLR1, ADRA2A, C1QB, LCP1, HLA-DOA, CLEC10A, ASAH1, NCSTN, HSD11B1, NFAM1, IQGAP2,
REPIN1, CD209, LCP2, MLPH, TMEM127, SNX18, SYNPO, FAM234A, VAV1, TGFBI, PLTP, CTIF, KCNJ5-AS1, HOXC6, IFT54, GPR155, FMNL1, LRRC25, TMEM140, KL, SLC35C1, MS4A4A, MNDA, TNFRSF1B, CTSC,
EPB41L1, CD84, BTK, APBB1IP, HLA-DRA, SELPLG, DAAM1, SLC37A2, PRAG1, TMIGD3, RCSD1, TMEM150B, LGI2, RNF145, ALDH4A1, BHMT2, VOPP1, PGCKA1, LNPEP, MAP2K1, GLB1, NMT2, PLXNA4, TNIP1, TENM4,
PEPD, RAB29, TPP1, ITGB5, PTAFR, CLEC4G, MPEG1, ZFYVE1, ADAMTS18, MCOLN1, RASA3, NACC1, ZFAT, NEK7, ZBED1, ADA2, CXCL12, PDZD9, SIAE, PALMD, CD68, SGPP1, CD14, CCN5, TMCC1,
INSYN1, SPI1, SLC2A9, LTBP2, RHOXF1, SH2B3, TCN2, ARHGAP30, FPR3, RP1-302G2.5, OSBPL11, FOLR2, APBB2, SNCG, CD74, GRB2, CCDC85A, MGAT3, GGTA1P, CLIC6, TLCD2, GNS, AQP7P5, ITPR2, SYNC

Study: GSE55008
